Gene list: Pre-Leukemic Carrying Nrasg12D Tet2 GSE97640 2
Species: Mus musculus
Database: Enrichr library RNAseq Automatic GEO Signatures Mouse
Study: GSE97640
Set type: genes differentially expressed between conditions of a GEO RNA-seq study

Up-regulated or higher (250):
4933427D14Rik, 5830417I10Rik, Abcb10, Abcb4, AC139131.1, Acsl5, Add3, Adgrg3, Adh5, Ago3, Akap1, Akirin2, Akr1e1, Angpt1, Arcn1, Arf4, Arhgdia, Arhgef2, Arl6ip1, Aspm, Atad2, Atp6v1c1, Rad54l, AU019823, Axl,
B3gnt9, Bcl2, Bmp2k, Brd3, Cavin2, Ccnd1, Cd9, Cdc7, Cdca5, Cdk6, Cep128, Cep41, Cep83, Chaf1a, Champ1, Chp1, Cirbp, Cltb, Cmtr1, Cnn2, Cnot4, Cox20, Crbn, Crtc3, Dars1,
Dcps, Dgcr8, Dusp6, Eef2, Elf1, Erh, Etv5, Exo1, F2r, Fam174c, Fhl3, Flrt3, Foxm1, Fyb1, Rufy3, Fzd5, Gata2, Gem, Gimap4, Gm11914, Gm12185, Gm12258, Gm12435, GM15440, Gm15501,
Gm18290, Gm26596, Gm26931, Gm28661, Gm3558, Gm42715, Gm5316, Gm7353, Gm7964, Gm8145, Gm8181, Gm8741, Gmfb, Golph3l, Gpr82, Grb2, Gvin1, H1f0, H1f1, H1f2, H1f3, H2-Q7, H2ac14-ps, H2ac19, H2bc11,
H2bc13, H2bc15, H2bc9, H3c13, H4c8, Haus2, Ppox, Hdac7, Hmgn2, Hnrnpa3, Ifi27l2a, Il16, Rif1, Itga2b, Itgb2, Jazf1, Kansl2-ps, Katna1, Kdm3a, Kif11, Kif22, Klf11, Knl1, Kntc1, Lamtor1,
Lgals3, Lime1, Lonp1, Ly6a, Mast4, Mbtd1, Mcm7, Melk, Mfsd2b, Mgat5, Mif, Mki67, Mmd, Mpc1l, Mrpl17, Mrps18a, Nae1, Nanos1, Nanp, Narf, Ncaph, Ncbp3, Ncor1, Ndc80, Nlrc3,
Nup205, Ogfrl1, Oxsm, Pak1ip1, Pcdh7, Pgk1, Pgrmc1, Phax, Phf19, Pink1, Pitpnc1, Plk4, Plvap, Pmpca, Pold3, Pole, Polq, Polr2a, Ppm1g, Prkdc, Prmt2ip, Prom1, Prr11, Psmd2, Ptbp3,
Pxmp2, Rbsn, Rela, Rgs10, Rgs18, Rnase6, Rnf141, Robo3, RP23-74O12.8, RP23-92D22.3, RP24-364D22.5, Rpl5, Rps13-ps1, Rps27a-ps2, Rps6ka1, Rsf1, Runx3, Sell, Septin8, Serinc3, Serpinb1a, Sf3b2, Slbp, Slc14a1, Slc22a3,
Slc25a30, Slfn9, Spag5, Spn, Srpk3, St3gal1, Stmn1, Swi5, Sypl1, Taf5l, Tagap, Tbl1xr1, Tcof1, Tek, Tespa1, Tgfb1, Tgfbr3, Tgif2, Tmed4, Tmem129, Tmem132b, Tmem205, Tnfaip3, Tnfrsf14, Tnip3,
Tonsl, Top2a, Tpx2, Trappc10, Trim21, Trim8, Tuba8, Txnip, Tzmp1, U2surp, Ubald2, Ubn1, Unk, Vwa5a, Ybx3, Zbed6, Zbtb10, Zbtb25, Zbtb40, Zdhhc13, Zfp597, Zfp941, Zfp97, Zfpm1, Zranb3

Down-regulated or lower (250):
Kif5b, Gvin-ps2, Trpc6, Nt5c, Hoxc8, Srxn1, Hacd1, Tcp11, Pex11b, Ndnf, Chrnb2, Sbf1, Gm10156, Gm8355, Chmp1b, Gm14292, Bicdl1, Fmo5, Rps3a3, Eprs1, Myof, Tmc4, Mylip, Tmem245, Zrsr2-ps1,
Ccser2, Ndst2, Gm15013, Ccdc38, Egr1, Patj, Gm12896, Wsb2, Zfp738, Pbxip1, Entpd4, Nbea, Wbp1, Shisa5, Acp6, Nfix, Rps21, Plcl1, Dgat1, Iars2, Glod4, Fut8, Ttll9, Rbbp5, Flot1,
1700028B04Rik, Timm23, Ctr9, Midn, Piga, RP23-402O17.1, Mllt3, AC182748.3, Tpgs2, Ppp1r16a, Slc25a25, Fbxo21, Sema7a, Arfgef3, Myom1, Mark2, Emcn, Sgpl1, Gm11346, Trappc9, Plpp1, Bpnt1, Ranbp10, Gm37559, Fnbp1l,
Ypel2, St8sia4, Clec2d, Snx30, Slc23a2, Ahdc1, Socs2, Slc17a8, Aven, Gm8226, Eif4g3, Mfhas1, Gm14399, Gbp10, Gm7162, Ino80, Tspan13, Igf2r, Htra1, Pacs2, Swt1, Smarca2, Hira, Scarf1, Gvin-ps4,
Zfp839, Eml1, Gm43960, Samd11, Loxl2, Rit1, Hk3, Xlr4a, Slc16a12, Pik3r1, Mvp, Fbrsl1, Dhps, Hycc1, Emc3, Gm12928, Lhcgr, Abcd4, Thsd4, Eif3k, Rps27a, Zfp949, Kcnk5, Prep, Pim1,
Gm44715, Tbxas1, Gm5641, Zcchc17, Ptpn3, Zbed6, Fbxo43, Ecel1, BC002163, Prmt9, Socs6, Als2cl, Rpe, Pdik1l, Ablim1, Scube3, Gm16867, Ifitm1, Rasa4, Zfp277, Lurap1, 6030498E09Rik, Rpl36a-ps2, Crtc1, Trit1,
Hsdl2, Zc3h11a, Plxdc2, Arhgap28, Gm14176, Dcaf15, Rac2, Padi4, Orm3, Slc5a3, Yae1d1, Gm7335, Igf1, Fgd5, Rpl17-ps8, Smyd2, Ankrd33b, Dst, BC005624, Armcx6, Cpt2, Dsg2, Ap1s3, Nsrp1, Gm12895,
Serpini1, Tpm3-rs7, Gm45105, Zfp960, AW146154, Sema4b, Tnfaip8, Dnajc18, Gm21244, Alg2, Lrrc4, Ppm1h, Mettl6, Vps53, Nav2, Cyp4x1, Tor1a, Gda, Mboat2, Dnah17, F2rl3, Thsd7b, Trim43b, Ggnbp2, Rhoq,
Mtmr9, Kif21a, Hid1, Trip11, Rps3a2, Wdr7, Traf3ip2, Foxa3, Tdrkh, Gm7399, Zfp568, Asrgl1, Vipas39, Slc35b2, Npc1, Klf9, Saysd1, Rhobtb3, Pik3cd, Wdr41, Rgmb, GM21897, Dlg2, GM10038, Septin5,
Gm29609, Tceal3, Trim47, Or10aa1, Gorab, Mrpl1, Gm13835, Matn4, Vmn1r58, Lrrc8a, Fxr1, Plxnb2, Pura, Ogfod1, Ttl, Ak4, Ccdc137, Ppp1r14a, Prdx5, Cyb5a, Txndc11, Fgfr1, Adprs, Serf1, Pdf
